# MG-132-1140

Organism: Homo sapiens
Source: Harmonizome dataset CMAP Signatures of Differentially Expressed Genes for Small Molecules
Set type: small molecule perturbation
Association: gene-small molecule associations by differential expression of gene following small molecule perturbation
Measurement: gene expression by microarray

Increased expression (99):
- ABHD4 (abhydrolase domain containing 4, N-acyl phospholipase B)
- AEN (apoptosis enhancing nuclease)
- AKR1C1 (aldo-keto reductase family 1 member C1)
- AKR1C2 (aldo-keto reductase family 1 member C2)
- ANKRD11 (ankyrin repeat domain 11)
- ARHGEF2 (Rho/Rac guanine nucleotide exchange factor 2)
- ASNS (asparagine synthetase (glutamine-hydrolyzing))
- ATF3 (activating transcription factor 3)
- BMP7 (bone morphogenetic protein 7)
- BRF2 (BRF2 general transcription factor IIIB subunit)
- BTG2 (BTG anti-proliferation factor 2)
- CALCOCO2 (calcium binding and coiled-coil domain 2)
- CARS1 (cysteinyl-tRNA synthetase 1)
- CD55 (CD55 molecule (Cromer blood group))
- CDKN1A (cyclin dependent kinase inhibitor 1A)
- CEBPB (CCAAT enhancer binding protein beta)
- CHAC1 (ChaC glutathione specific gamma-glutamylcyclotransferase 1)
- CHIC2 (cysteine rich hydrophobic domain 2)
- CHORDC1 (cysteine and histidine rich domain containing 1)
- CSRP2 (cysteine and glycine rich protein 2)
- CTH (cystathionine gamma-lyase)
- DDIT3 (DNA damage inducible transcript 3)
- DDIT4 (DNA damage inducible transcript 4)
- DNAJB1 (DnaJ heat shock protein family (Hsp40) member B1)
- DNAJB4 (DnaJ heat shock protein family (Hsp40) member B4)
- DNAJB6 (DnaJ heat shock protein family (Hsp40) member B6)
- DNAJB9 (DnaJ heat shock protein family (Hsp40) member B9)
- DUSP1 (dual specificity phosphatase 1)
- FAS (Fas cell surface death receptor)
- FOSL1 (FOS like 1, AP-1 transcription factor subunit)
- FUT1 (fucosyltransferase 1 (H blood group))
- FYN (FYN proto-oncogene, Src family tyrosine kinase)
- GADD45A (growth arrest and DNA damage inducible alpha)
- GCC1 (GRIP and coiled-coil domain containing 1)
- GCLM (glutamate-cysteine ligase modifier subunit)
- GOT1 (glutamic-oxaloacetic transaminase 1)
- GRB10 (growth factor receptor bound protein 10)
- HBEGF (heparin binding EGF like growth factor)
- HERPUD1 (homocysteine inducible ER protein with ubiquitin like domain 1)
- HMGCS1 (3-hydroxy-3-methylglutaryl-CoA synthase 1)
- HMOX1 (heme oxygenase 1)
- HSD17B7 (hydroxysteroid 17-beta dehydrogenase 7)
- HSPA13 (heat shock protein family A (Hsp70) member 13)
- HSPA1A (heat shock protein family A (Hsp70) member 1A)
- HSPA4L (heat shock protein family A (Hsp70) member 4 like)
- HSPA6 (heat shock protein family A (Hsp70) member 6)
- HSPH1 (heat shock protein family H (Hsp110) member 1)
- IER5 (immediate early response 5)
- INSIG1 (insulin induced gene 1)
- IP6K2 (inositol hexakisphosphate kinase 2)
- IQCB1 (IQ motif containing B1)
- JUN (Jun proto-oncogene, AP-1 transcription factor subunit)
- KIN (Kin17 DNA and RNA binding protein)
- LDLR (low density lipoprotein receptor)
- LMO4 (LIM domain only 4)
- LPIN1 (lipin 1)
- LRIF1 (ligand dependent nuclear receptor interacting factor 1)
- MAFF (MAF bZIP transcription factor F)
- MAP1B (microtubule associated protein 1B)
- MAP1LC3B (microtubule associated protein 1 light chain 3 beta)
- MDM2 (MDM2 proto-oncogene)
- ME1 (malic enzyme 1)
- MORC4 (MORC family CW-type zinc finger 4)
- MSMO1 (methylsterol monooxygenase 1)
- NFIL3 (nuclear factor, interleukin 3 regulated)
- NKRF (NFKB repressing factor)
- OSGIN1 (oxidative stress induced growth inhibitor 1)
- P4HA2 (prolyl 4-hydroxylase subunit alpha 2)
- PFKFB3 (6-phosphofructo-2-kinase/fructose-2,6-biphosphatase 3)
- PIP5K1A (phosphatidylinositol-4-phosphate 5-kinase type 1 alpha)
- PMAIP1 (phorbol-12-myristate-13-acetate-induced protein 1)
- PPM1E (protein phosphatase, Mg2+/Mn2+ dependent 1E)
- PPP1R15A (protein phosphatase 1 regulatory subunit 15A)
- PPP4R3A (protein phosphatase 4 regulatory subunit 3A)
- PRSS8 (serine protease 8)
- PSPH (phosphoserine phosphatase)
- S100P (S100 calcium binding protein P)
- SERPINH1 (serpin family H member 1)
- SH2B3 (SH2B adaptor protein 3)
- SH3BGR (SH3 domain binding glutamate rich protein)
- SLC12A7 (solute carrier family 12 member 7)
- SLC1A4 (solute carrier family 1 member 4)
- SLC25A36 (solute carrier family 25 member 36)
- SLC39A14 (solute carrier family 39 member 14)
- SLC5A3 (solute carrier family 5 member 3)
- SLC7A1 (solute carrier family 7 member 1)
- SLC7A11 (solute carrier family 7 member 11)
- SMOX (spermine oxidase)
- STK17A (serine/threonine kinase 17a)
- TES (testin LIM domain protein)
- TGDS (TDP-glucose 4,6-dehydratase)
- TMEM268 (transmembrane protein 268)
- TMEM97 (transmembrane protein 97)
- TNFRSF10B (TNF receptor superfamily member 10b)
- TRIB3 (tribbles pseudokinase 3)
- TSC22D3 (TSC22 domain family member 3)
- TXNL4B (thioredoxin like 4B)
- TXNRD1 (thioredoxin reductase 1)
- VEGFA (vascular endothelial growth factor A)

Decreased expression (100):
CITED2, DOLK, H2BC21, TMEM177, IER2, GTF2H5, TCFL5, DKK1, FZD2, GJA1, THAP11, C11orf71, TPBG, KLF10, GATA3, IRS1, LSM2, MT2A, AMIGO2, ACTR1B, PCP4, H2BC9, ABHD10, CD9, TM7SF2,
FUCA1, HOXC6, TCEAL1, IRX5, CDK5, SLC61A1, MGP, B3GNT1, MSL1, DPM3, NFKBIA, LYRM2, NTHL1, DEXI, ZC3H4, INHBB, GRHL2, DHRS1, LPCAT1, H2BC5, GALNT6, H2BC12, IGSF3, ATP5MC1, EFNA1,
TMEM187, SUOX, PEX11B, ESRP2, SLC2A4RG, PCYOX1L, UBL4A, RGS19, NPY1R, COA3, H2BC12L, PMVK, ARID5B, SPANXC, SLC27A3, NDUFB3, C1GALT1C1, PCYOX1, BRINP3, VANGL1, NDUFA3, TAF5, H2AC6, SCO2, MEN1,
ACKR3, PRR15L, AGR2, PAGR1, PAQR4, RBX1, RTL8C, MRPL17, GDPD3, SPA17, HLA-DRB1, VAMP8, ISG15, TMEM223, WDR6, NME3, SPATA2L, EGR3, OSR2, CENPB, FJX1, BATF, FOXA1, TMEM186, CLDN3
